# Il-27 Osteolysis E-Blended Ultra-High GSE104589 2

Organism: Homo sapiens
Source: Enrichr library RNAseq Automatic GEO Signatures Human
Set type: genes differentially expressed between conditions of a GEO RNA-seq study

Up-regulated or higher (250):
P2RX7, PLOD2, LIF, CXCL16, TPM4, APOC1, EGLN1, NES, ABL2, CP, PIK3CB, PPP1R15A, C3, HBEGF, SMOX, WARS1, LDLR, CLIP4, ZNF385A, SDS, GLA, RGCC, ERO1A, INHBA, TMT1B,
CD109, INSIG1, SDC4, ITGAX, ATP6V0A1, RAPGEF1, SLC1A5, ETS2, UGCG, MMP14, LIMD1, OLR1, CRABP2, MMP19, ATP1A1, CNOT12, EMP1, NRIP3, BCL2A1, PLIN2, CDCP1, BNIP3, CCL3, CSRNP1, P2RX4,
F3, HCAR3, SPATA13, SEMA3C, CCND1, ADM, SLC7A5, PHLDA1, NAMPT, GPC4, P4HA1, COLQ, TBC1D2, TP53BP2, SNX9, NR4A2, SLC38A2, IL1B, RRAD, SLC17A5, HTRA4, SLC11A1, EGLN3, PRKAG2, CYP27B1,
PIM1, MFSD12, CSF1, LILRB4, SLC16A10, SNAI1, TRIM25, TNFSF14, IER3, REL, ZCCHC2, KANK1, ATF3, B4GALT5, AK4, FNIP2, ZNF292, OCSTAMP, CCL24, BHLHE40, SLC2A1, ITPRIP, TNFRSF1B, CD55, SOAT1,
DCSTAMP, CXCR4, SOD2, SLC28A3, PALM2AKAP2, MRPS6, NAV2, SPP1, VEGFA, ABCG1, PKM, STK10, TAP1, CXCL9, PPP1R15B, G0S2, GPR157, PFKFB3, BTG1, SLC5A3, PPARD, SH3BP5, GPR183, SCD, PLPP3,
WNT5A, NDRG1, TNFSF15, CXCL5, ARID5A, NHSL3, CHI3L1, CCL20, GNA13, TAGLN2, BCAT1, GREM1, CHST11, HPS3, RHBDF2, SNX33, NPC1, SRC, SERPINE1, SLC2A5, ITGA5, OSM, AP5B1, GK, ZNF395,
CCL22, CDKN1A, TNS1, XIRP1, HIVEP2, GFOD1, RFTN1, CD300A, GPCPD1, MXD1, FOSB, FOSL2, IL3RA, ITGB8, ALAS1, SOCS3, IL1RN, SLC7A11, ITGA7, IRAK2, DDIT4, MAP2K3, SLC44A2, ICAM1, RABGEF1,
TNF, GPAT3, CCL4L2, ADAM8, UPP1, IDO1, NEK6, EGR2, PPIF, PTPN1, PSD3, LILRB3, MAFK, SESN2, AMPD3, DUSP5, EPOP, GEM, CXCL8, CD83, HK2, SLC6A8, MNMIP1, NR4A1, PSAT1,
DOT1L, MDGA1, PTGS2, CHST15, COXFA4L3, AFF4, NUPR1, NPR1, SULF2, EAF1, SLC2A3, TBX21, IL4I1, TFRC, SLCO4A1, CD276, COL8A2, SPTAN1, TGM2, TM4SF1, USP12, SNTB1, EREG, PER1, RGS1,
ESYT2, SLAMF7, FGR, KLHL6, TNFRSF10D, ATP13A3, CCL3L3, HCAR2, CCL4, RSAD2, SLC3A2, PTPRE, SLC16A6, C1S, HLA-DOA, CLCF1, TRAF1, TSKU, SERTAD2, ZFYVE16, NR4A3, ATF4, ENO2, JARID2, PLAUR

Down-regulated or lower (250):
WLS CD14 AIG1 HSPA7 BIN2 FCN1 OTULINL SLC18B1 GAPT CD302 MYO7A COBLL1 ADORA3 ATRN SH3BGRL AKAP11 SGPL1 ABCC5 TGFBR2 SELENOP AOAH MT1X FAM111B PTPRC SAMHD1
FUCA1 ARHGEF6 APPL2 CCL8 PON2 MYO5A ITSN1 MT-CYB PARP8 MKI67 SIGLEC1 LTBP2 TMSB4X CCL7 S100A4 FOLR2 LYZ CCL13 ANKH TCF4 ARHGDIB TDRKH GCNT1 SSB ITGA9
PPIG CENPF CPVL HNMT ADAMDEC1 IFI16 CARD16 TXNDC16 KCTD12 SAMSN1 PPP3CA MPP1 TMEM123 TLR7 FCGBP OLFML2B PRKACB RNASE1 HLA-DRB5 CACNA2D3 FCGRT TLR4 FCGR2C PABPC1 RB1
LGMN MT-ND4L LILRB5 RGL1 FPR3 SH3PXD2A GAS7 CD36 RASSF2 CYP1B1 MEF2C SGMS1 ITGA4 PDK4 THBS1 SPARC NPC2 LACC1 ZNF704 MPEG1 CD59 SLCO2B1 S1PR1 TPCN1 TGFBI
CAT SCAMP5 MKNK1 MARCKS ADI1 JAML MFSD1 CD4 UTRN NCF4 NPL GIMAP8 DENND11 CBX1 DOCK2 VSIG4 NCAPH HS3ST1 SLA SNX6 HLA-DRB3 MT-ND5 GGTA1P SWAP70 FNBP1
PRNP GPR34 MYCBP2 ETV5 TMEM37 LMO2 RHOBTB1 NAIP NT5DC1 ITM2B GSDMA HNRNPH2 IFNGR1 GALNT1 CALM2 MNDA C1orf162 PLXNC1 GIMAP7 CD93 SESN3 NRP1 ST8SIA4 PPM1L SH3KBP1
SNX2 FILIP1L POU2F2 TMEM86A FYB1 CRYL1 MS4A4A HPSE HSP90B1 C3AR1 FCGR3A ATG4C CMKLR1 TOP2A VCAN CASP1 GLIPR1 PEAK1 IGF1 CD163 PRC1 NUSAP1 VNN2 EMB SLC36A1
GOLIM4 EGR1 TNFRSF11A RNASE6 FBN2 GATM SERPINF1 HGF SLC9A9 CCDC152 AIF1 MT-ND4 MAFB MERTK CTTNBP2 APBA1 AP2A2 PTGFRN MT-CO3 ADAP2 WWP1 ATP8B4 CCL2 CTSK RGS2
CALR ARHGAP18 RGS18 CD180 SLC46A1 GPR82 PARP1 FLI1 RAP2B CD163L1 STAB1 SLC39A8 EIF5B MS4A6A TNFSF8 HTRA1 STMN1 MS4A7 HCLS1 LDHB ADGRE1 FOS CKAP2 RTN1 MT-ND2
LPAR6 LY86 F13A1 ZEB2 MT-ATP6 SLC40A1 MTATP6P1 MBNL3 ANLN GAL3ST4 HTR7 IGFBP4 ITPR2 DEPTOR SELPLG MT-CO2 ZFP36L1 QPRT TMEM106A MT-ND1 QKI AP1B1 CD101 HSPA8 GNPDA1

Study: GSE104589
